Gene set: Trim28 knockout mouse GSE32224 sample 2032
Species: Mus musculus
Database: Enrichr library Gene Perturbations from GEO
Study: GSE32224
Set type: genes differentially expressed after knockdown, knockout, mutation or overexpression of the named gene
Resource: http://www.ncbi.nlm.nih.gov/geo/

Up-regulated or higher (292):
1110006O24Rik, 2610524H06Rik, 9530080O11Rik, Acaa2, Acadm, Actb, Actr10, Ahnak, Ahsa1, Aldoa, Anxa5, Apol9b, Arhgdib, Arl5c, Arpc1b, Atp1a1, Atp5mj, Atp5mk, Atp5pd, Atp6v1f, B2m, B4galt1, B4galt4, B9d2, Batf,
Bcl2a1b, Bcl2a1c, Bcl3, Birc3, Btla, Calm2, Cbr3, Ccdc102a, Ccr7, Cd200, Cd3d, Cd3g, Cd52, Cd69, Cd83, Cdc25b, Cdkn2d, Chaserr, Chchd10, Churc1, Cirbp, Cish, Clic1, Cnppd1, Coro1a,
Cotl1, Cox17, Cox5b, Cox6a1, Cox7a2, Cox7b, Cox8a, Crip1, Ctdsp1, Ctsw, Cxcr5, Cyp2s1, Cyp4f18, Dad1, Dctn6, Ddt, Ddx25, Dgkd, Dnah8, Dnajc15, Dock9, Dop1b, Drc1, Dusp2, Dynlrb1,
Dynlt1b, Ebi3, Elob, Emb, Emd, Epc1, Erdr1x, Fabp9, Fam241a, Fau, Fbxo2, Flna, Fth1, Fthl17e, Fxyd5, Gm6498, Gm9757, Gmfg, Gpx4, Gramd1a, Grap, Grb7, Grcc10, Gstp1, Gstt2,
Gstt3, Gtf2f1, H2-D1, H2-K1, H2-T23, H2az2, H2bc27, H3c14, H3c4, H3f3a, H3f3b, Hcst, Hdac1, Hint1, Hnrnpf, Hnrnpu, Hsd17b4, Ifngr1, Ighm, Igsf23, Ik, Il2rb, Il4ra, Irag2, Irf1,
Jmy, Jund, Klf2, Klhl6, Krtap2-22, Krtap4-6, Lamtor4, Laptm4a, Lars2, Lck, Lcp2, Limd2, Ltb, Ly6d, Ly6e, Ly6k, Lysmd2, Malat1, Man1a, Max, Mbd1, Mgst2, Mical1, Mif, Mindy3,
Morc3, Mrpl33, Mrpl58, Mrps16, Mthfs, Myh9, Myl12b, Myl6, Myo1g, Myo5b, Ndfip1, Ndufa13, Ndufa2, Ndufa5, Ndufb4, Ndufb7, Ndufb8, Neat1, Neurl3, Nfkbia, Nsg2, Nsmce1, Nup210, Oas1f, P2ry10,
Pbxip1, Pcbd2, Pdpk1, Pgpep1l, Pif1, Pip4p2, Pisd-ps3, Pitpnm1, Pkp3, Plaur, Pld3, Plin3, Ppcdc, Ppp1cb, Prnp, Prr13, Psmb10, Psme1, Ptma, Ptpn18, Ptprcap, Rabggtb, Ramp3, Resf1, Rex2,
Rgcc, Rgs1, Rgs10, Rn18s, Rn28s1, Rnf166, Rnf187, Rpl30, Rpl37a, Rpl39, Rpl41, Rps12, Rps27a, Rps27l, Rps7, S100a13, S100a6, Saraf, Sash3, Selplg, Serinc3, Sh3bgrl2, Sh3bgrl3, Shisa5, Smpd5,
Snrpg, Socs1, Socs3, Spcs2, Spn, Sqstm1, Srgn, Stat3, Stat5a, Sting1, Stk17b, Sumo2, Sun2, Tasp1, Tcrb-J, Tdrd9, Tesc, Tfam, Tgm5, Thoc7, Thy1, Tmsb10, Tmsb4x, Tnfaip3, Tnfrsf18,
Tnfrsf4, Tnks2, Tomm7, Tpm4, Traf1, Trbv13-2, Trim24, Trim55, Tspo, Tspoap1, Tubb2a, Ubald2, Ubb, Ubc, Ube2e2, Upk1b, Uqcr10, Uqcrb, Usp18, Vim, Vps28, Vps37b, Vps54, Wfdc2, Wipf1,
Xlr4b, Ywhah, Zfp119b, Zfp442, Zfp52, Zfp53, Zfp758, Zfp930, Zfp934, Zfp946, Zfp951, Zfp960, Zfp985, Zfp987, Zfp994, Zfp997, Zyx

Down-regulated or lower (308):
1600029O15Rik, 1700073E17Rik, 2510022D24Rik, A430093F15Rik, Abca7, Abcb9, Actg1, Adam12, Adgre5, Adgrl1, Amd2, Anapc13, Anapc5, Anp32b, Hap1, Areg, Arhgap4, Arhgap45, Arhgef1, Arpp19, Ass1, Atp5f1a, Atp5f1c, Atp5mc3, Atp8b2,
Atxn2l, B230369F24Rik, Bbc3, Bcl11b, Bcl2, Btg1, C1qbp, Cblb, Cc2d1b, Ccdc22, Ccdc61, Ccnd2, Ccnl2, Cd5, Cd6, Cdc37, Cdipt, Chd3, Clasrp, Cnn2, Coro7, Cpsf7, Crebzf, Cs, Ctss,
D10Bwg1070e, Ddit4, Ddx17, Ddx39b, Ddx5, Ddx54, Dennd1c, Dhx30, Dnajb1, Dok2, Dtx1, Dusp7, Ecm1, Eef1b2, Eef1d, Eef1g, Eef2, Eeig1, Eif3e, Eif3f, Eif3l, Emsy, Erf, Ets1, Ets2,
Fam168b, Fam193b, Fbl, Foxn3, Foxo1, Frmd8, Gadd45g, Gas5, Gbp3, Gdap10, Rgs16, Gimap1, Gimap3, Gm10406, Gm10653, Gm12191, Gm13777, Gm15032, Gm6548, Gm6607, Gpi1, Gpr183, Gpr83, Gvin3, H2-D4,
H2-Q4, H2-Q5, H2-Q8, H2-T22, H2ac1, H2ac10, H2ac20, H2ac23, H2ac4, H2az1, H60a, Hmga1, Hmgb2, Hmgn2, Hspa1a, Hspa5, Hspe1, Ifi211, Ifi27l2a, Igtp, Iigp1, Ikzf2, Inpp4b, Itgb7, Itpr3,
Junb, Kbtbd11, Kif21b, Klf3, Klf4, Klf6, Klk1b24, Laptm5, Lat, Lime1, Lrrc58, Lsm4, Lsp1, Ly6a, Ly6c2, Lypla2, Map3k1, Mapk8ip3, Mat2a, Mcl1, Mcm6, Mif4gd, Mknk2, Mndal, Mogs,
Ms4a4b, mt-Nd4l, Naca, Ncf4, Nelfb, Nfil3, Nfkbid, Nisch, Nme2, Nod1, Nop2, Nop56, Npm1, Nr4a1, Nr4a2, Nrros, Oaz1, Pabpc1, Pagr1a, Peli1, Phgdh, Plekhg2, Pmaip1, Pop1, Pop5,
Ppan, Ppp1r14b, Ppp1r18, Ppp2r5a, Psen2, Psmb9, Psme2, Ptp4a2, Ptpn1, Pttg1, Rabac1, Rack1, Rcn1, Rcc2, Rcsd1, Rgl2, Rgma, Rmrp, Rnpepl1, Rpl10, Rpl10a, Rpl11, Rpl12, Rpl13, Rpl13a,
Rpl15, Rpl17, Rpl18, Rpl18a, Rpl19, Rpl22, Rpl22l1, Rpl23, Rpl23a, Rpl24, Rpl27, Rpl27a, Rpl28, Rpl29, Rpl3, Rpl32, Rpl35, Rpl36, Rpl36al, Rpl36a, Rpl37, Rpl4, Rpl5, Rpl6, Rpl7, Rpl7a,
Rpl8, Rpl9, Rplp0, Rpn2, Rps10, Rps11, Rps13, Rps14, Rps15, Rps15a, Rps16, Rps18, Rps19, Rps2, Rps20, Rps21, Rps23, Rps26, Rps28, Rps29, Rps3, Rps3a1, Rps4x, Rps5, Rps6,
Rps8, Rps9, Rpsa, S100a4, S100a9, S1pr1, Samhd1, Satb1, Scn3a, Selenow, Sell, Sesn1, Sidt1, Sirt7, Slc1a5, Slc38a2, Slc39a7, Slfn2, Smarca4, Smc4, Smpdl3a, Snapc4, Snhg16, Snrnp70, Son,
Sp110, Ssrp1, Stard3, Stat1, Taldo1, Tars2, Tent5a, Tent5c, Tmc6, Tmem158, Tmem63a, Tnfrsf25, Tnip1, Tpm3, Tpt1, Tra2b, Trav3-3, Trib2, Trmt13, Tsc22d3, Tspan13, Ttyh3, Tubb5, Txnip, Uba52,
Usp7, Vinac1, Wasf2, Ybx1, Zc3h11a, Zfp281, Zfp36l1
